# A549 THALIDOMIDE 1ΜM 24H

Organism: Homo sapiens
Source: Enrichr library Sciplex Drug Perturbation Signatures 2025
Set type: genes differentially expressed after treatment with a drug or compound
Resource: https://jaspar.elixir.no/

Up-regulated or higher (498):
CMIP, MON2, GOLGA1, PRKDC, ANXA2, NRCAM, PTPRJ, AUP1, TFRC, ASH1L, UBE2G2, MBD5, RPS6KA3, RPL13A, RNF38, SMIM44, UBE2H, LMTK2, HAVCR1, PAXBP1, CLU, RPS2, NUP153, GINM1, ARB2A,
CCDC47, SNX5, FUBP3, SLC22A3, FLNA, AFTPH, FAM20B, ZNF518A, ARHGAP17, AFG2A, PCDHB16, MAP2K1, USP34, LONP1, SLC9A8, PDSS2, CEP128, NOTCH3, DSCAM, RAD21, MAP7, MUSK, ASAP1, NUDT2, ABHD3,
MAP3K2, COPS2, PHACTR4, COL4A3, GCNT2, DOCK10, HSPH1, RBM15, PMM2, UBAP2L, TEAD1, TOP2A, PTPN4, RPS16, IGF1R, VKORC1L1, PPARA, COL4A4, HDLBP, STAU1, SVIL, OSGIN2, KMT2C, CCAR1, FXR1,
GULP1, NOVA1, RB1CC1, AP1S3, IGFBP4, ABHD2, BDP1, ZNF207, PLCE1, ABTB3, TANGO6, BCAP31, STK33, CHORDC1, KPNA2, TM4SF20, HDAC4, GGT1, ALDH3B1, TRIM56, DMWD, CD46, ARRB1, MYO5C, EIF5B,
AFDN, NKAIN3, ELOVL5, ANKRD13C, CDR2, AHCTF1, MYOF, NDUFAB1, ITSN1, TTC7A, FLNB, GKAP1, HNRNPC, TSR1, GPC1, SMG6, MPRIP, CTSA, TUT7, FAT1, ARHGAP32, RBM6, CD63, SSR2, MLXIP,
MGST1, CCNYL1, EIF3E, EGLN1, RNF19A, LARGE1, CBX5, NEDD4L, POLE, CDC27, TMEM164, SFXN5, TBCD, KANSL1, MEGF9, LRPPRC, TCP11L1, ARRB2, LARP4, IRS2, DARS1, WASHC4, JAK1, LDLR, PABPC1,
NUP107, TFDP2, INTS10, RPS6KA5, UBAP2, CDC6, TMEM120B, RPL10A, SAMD4B, HNRNPD, SYBU, MZF1, LRRFIP2, PIR, STXBP5, PSMD1, UBE2E2, TBC1D9, ZMYND8, NEK1, PACS1, KDM2A, TRIML2, MARCHF6, PCM1,
KCTD1, DSG2, JARID2, HELZ, AHSA1, RPL38, UBAP1, PPME1, CAMK2D, L3HYPDH, CTSL, HSP90AB1, PPP2CB, IPO7, KSR1, GLG1, AP1M2, CD99L2, RAB14, ACBD6, LMBR1, UBE2K, ERCC4, GBE1, PDE7B,
RAB1A, CCT4, TMEM135, PPP1R12B, SYNE2, SMAD3, CYP4F3, TLN1, PALS2, NBEA, RPL30, ESYT2, EMC10, YEATS2, IMMP2L, SIL1, COPB1, GTF2I, PECR, MRPL45, STRN3, EIF3B, PRKD2, RBFOX3, TWIST2,
GPAT3, NHSL3, MARK3, EMSY, SPPL2A, PDS5A, HSPA1A, GCLM, LRRC75A, ABCC1, SIK3, GOLGA2, KLHDC10, CDK6, VTI1A, RAB10, ARID4B, PTGR1, PAN3, IPO5, ATP5MJ, RABGAP1L, SKIC3, MPHOSPH9, HMGB1,
ZBTB7A, BRD7, SETD5, SQLE, PCNT, CSGALNACT1, DHX29, HSPD1, HERC1, ZCCHC14, BRD4, CENPP, ZC3H3, KTN1, ZCCHC8, ANKRD11, SLC7A5, GPATCH1, L2HGDH, SH3KBP1, MRTFA, ERC2, RBM47, SLC35F5, CUL4B,
ELL2, PDE7A, KPNB1, PRSS23, BFAR, RASSF6, FARP2, THOC2, KDELR1, RBM33, PTPRM, AKR1C2, DAB2, PIKFYVE, USP9X, RSBN1L, EVI5, ANAPC7, CELF1, MSI2, FLVCR1, PIGL, CRIM1, KIAA0319, GLYR1,
PCGF5, TRPM7, DDB2, PRR14L, RPS19, TARBP1, DCTN4, GCLC, ZNRF1, CLN6, EIF5, XPO1, PTBP2, STAG2, IFT88, SELENOI, ZNF407, ALDH3A2, CLASP1, CREB3L2, PIAS1, TMOD3, COP1, MAP4, UBXN7,
XRN2, EXT1, NFX1, RIMKLB, B4GALT5, LBR, ANKRD16, ABCC4, KPNA6, GLYAT, MPG, LAMA4, SEZ6L2, ACTN4, RAPGEF1, PRELID2, PRDX5, ZCCHC7, WWP1, AFF1, CTCF, EMC7, DAPK1, HSPA8, MTG2,
STK38, KIF14, LMAN1, MBOAT7, CPEB4, FMN1, MYLK, EGFR, EHBP1, TOB2, USO1, BMPR1A, HUWE1, LARP4B, RBMX, INTS6, PA2G4, GPHN, RBM20, ATP6V0A1, DDX5, CCT6A, AKAP13, ATOX1, TIAM2,
FGF13, ATXN2, UBE2B, UBR3, CTSB, PDE10A, API5, EIF2AK2, KIF21A, PDE4D, ATP1B3, PLOD1, GCN1, SLC25A1, TANC2, IARS1, NQO1, HDHD3, ENTREP2, USP15, FBL, NCKAP5, UGP2, SEC31A, SRRM2,
MIA2, PPP4R3B, TASOR2, IFT54, HLA-E, ENAH, TIMCC, ANXA8L1, SFTPA2, HSP90AA1, SON, ARID1B, NIPSNAP1, USP48, SIK2, TGFB2, HERC4, MYO10, AKR1C1, WWTR1, ADAM17, LCOR, CA12, ZNF346, VEZT,
ACACA, ABCC2, TXNRD1, PTDSS1, ST6GAL2, CHD1, MALT1, ACLY, SLC7A11, SYNGAP1, UNKL, CLIP1, CENPF, KIF4A, RTN3, DNAJC5, OGDH, PCCA, PHC3, UBR5, HDAC8, TMEM245, KRT18, RBBP6, ALCAM,
TMEM184A, PPP2R2C, CMC1, CACNB2, ZNF251, TAF15, ASPH, UTRN, PACSIN2, FOXK1, LURAP1L, DNA2, MDM2, IREB2, DHX36, NEK2, PDE3A, ATP2A2, TTC3, NIPAL3, NPM1, CENPE, NAP1L4, GNE, ZNRF3,
CSNK1A1, ATL2, TASP1, CASTOR2, GLIS3, PDGFD, CDK12, ACER3, ALPK1, PTOV1, CDK5RAP2, ARHGAP11B, PPM1B, EIF3J, ARHGAP21, BLVRB, RARB, BPNT2, NRP1, SLC35B4, TAF1, HACD3, FHIT

Down-regulated or lower (499):
ABCC3, ACAP2, ACSL3, ACTN1, ACTR2, ACTR3, ADAM10, ADAMTS10, ADNP, AGO2, AGR2, AHNAK2, AK1, AKAP1, AKIRIN1, AKR1B10, AKT3, AMBRA1, ANK3, ANKRD44, AOPEP, AP3D1, APBB2, APP, ARFGEF1,
ARHGAP12, ARHGAP26, ARHGAP5, ARHGEF2, ARHGEF28, ARID2, ARL15, ARL5B, ARPC2, ATG7, ATL3, ATOSA, ATP1B1, ATP2B1, ATRAID, ATXN3, AVPI1, AXL, B2M, B4GALT1, BASP1, BAZ2B, BCAS1, BCAS3, BCL2L1,
BHLHE40, BICD1, BICRAL, BIRC6, BMPR1B, BMPR2, BORCS5, BPTF, BTBD9, C2CD5, CACNA1D, CACNG8, CALR, CAMKMT, CAPNS1, CARS1, CATSPERB, CD151, CD44, CD55, CDC42BPA, CDKL5, CEACAM6, CEP112, CEP170,
CERS6, CERT1, CHST11, CKAP4, CLCN3, CLIP2, CLN8, CNKSR2, CNNM1, CNOT10, CNOT4, CNTN1, CNTNAP3, CNTNAP3B, COA1, COBLL1, COL5A2, COMMD1, CP, CPPED1, CRK, CSTPP1, CTDSPL2, CTNND1, CYB5B,
CYP24A1, CYRIB, CYSTM1, DAG1, DCTN2, DDX1, DEK, DHTKD1, DHX9, DIAPH2, DIDO1, DIP2B, DNAAF9, DNAJC10, DNAJC22, DNM2, DOCK5, DOP1B, DPYSL2, DRAM1, DSCAML1, DST, DUSP4, DUSP5, DYNC2I1,
EBF1, ECT2, EFNA5, EIF4G1, EIF4G3, ELMO1, EML4, ENO1, ENSA, EPB41L1, EPC2, ERICH1, ERRFI1, ETNK1, ETV6, EXT2, EZR, FAF1, FAF2, FAM107B, FAM168A, FARSB, FBXL17, FCGBP, FCHSD2,
FGFR1, FHL2, FILIP1, FKBP2, FMNL2, FN1, FNDC3B, FOCAD, FOSL1, FOXK2, FRMD5, GALNT10, GALNT15, GAPDH, GARRE1, GATAD2A, GFPT1, GIPC1, GMDS, GNAQ, GNB1, GNB5, GNG12, GOSR1, GPATCH8,
GPCPD1, GPRC5A, GPX2, GRAMD1A, GRAMD1B, GRB14, HADHA, HEATR1, HEATR5A, HERC2, HIF1A, HIP1, HIPK3, HLTF, HM13, HMGCS1, HOMER2, IDH1, IER3, IGF2R, IGSF1, IGSF11, IQGAP1, ITGA2, ITGA3,
ITGA6, ITGB1, ITGB4, ITGB5, JMJD1C, KANK1, KCNT2, KIF13A, KIF13B, KIFC3, KLF12, KLF13, KMT2E, KMT5B, KRT8, KRT81, KYNU, LAMB1, LAMC1, LDHA, LDLRAD4, LGR4, LIPH, LMNA, LPGAT1,
LRBA, LRMDA, LRP11, LRP8, LRRK2, LYPLA1, MAML3, MAP1B, MAP3K7, MARCHF7, MCU, MDFIC, MECP2, MED13L, MEGF8, MINDY2, MKLN1, MLLT3, MPHOSPH8, MTFMT, MTHFD1L, MTUS1, MUC5B, MVP, MYADM,
MYO18A, MYO1E, MYO9A, NBEAL1, NCEH1, NCOA6, NCOR1, NCOR2, NDE1, NEDD4, NEDD9, NEK9, NF1, NFAT5, NHSL1, NINL, NLK, NOSTRIN, NPAS2, NR1D2, NR2C1, NR4A1, NR4A2, NRG1, NSD2,
NTN4, NTRK3, NUP98, OLA1, P4HB, PAPSS2, PAQR5, PATJ, PCDH9, PCED1B, PCLO, PCSK5, PCYOX1, PDE4B, PDIA3, PDIA4, PDIA6, PDLIM5, PDXK, PDZD8, PELI1, PER2, PFN1, PGK1, PI4KA,
PIN4, PITPNC1, PKM, PKN1, PLA2G4A, PLAUR, PLCB1, PLCB4, PLD5, PLEC, PLEKHA5, PLEKHH2, PLIN4, PLS1, PLS3, PM20D1, PMEPA1, POLR2A, PPARG, PPIB, PPM1H, PPP1R10, PPP1R21, PPP3CA, PPP6R2,
PRKAG1, PRKCA, PRKCE, PRKCSH, PRPF3, PSEN1, PSMD14, PTGS2, PTMS, PTPN12, PTPN13, PUM3, PXDN, RACK1, RAD51B, RALGAPA2, RALY, RAP1B, RAPGEF2, RAPH1, RBM14-RBM4, RBM26, RBMS1, REPS1, RERE,
RHOQ, RICTOR, RIN2, RIOK3, RNF145, RNF149, RNF213, RNF220, RNF41, ROBO1, RORA, RPL15, RPL23, RPL35, RPL4, RPRD2, RPS29, RPS8, RSL1D1, RTTN, S100A6, SBNO1, SCAF1, SCARB1, SCARB2,
SCMH1, SDCCAG8, SEC11A, SEC16A, SEC62, SEMA3C, SEPTIN9, SERINC5, SERPINE1, SET, SETBP1, SF3B1, SGMS1, SH3D19, SH3RF1, SHANK2, SHLD1, SHTN1, SINHCAF, SIPA1L3, SKIL, SKP1, SLC12A2, SLC1A5, SLC23A1,
SLC2A13, SLC33A1, SLC35F3, SLC36A4, SLC39A11, SLC4A7, SLC6A6, SLC9A7, SMAD6, SMARCC2, SMC6, SMG7, SMOC1, SMOX, SMURF2, SNRPD2, SOX4, SPATA6L, SPATA7, SPG21, SPRED1, SPRED2, SPTBN1, SQSTM1, SREBF2,
SSR3, STAT3, STAT6, SUCLA2, SUCLG2, SUSD1, SYAP1, SYNE1, TACC1, TANK, TARS1, TBC1D8, TBL1XR1, TBX18, TC2N, TCF7L2, TFAP2A, TFG, TFPI, THSD4, THSD7A, TLK2, TM4SF1, TMC5, TMSB10,
TMTC2, TNFAIP8, TNFRSF10B, TNFSF15, TNKS2, TNPO1, TNRC6B, TNS3, TPD52, TPM4, TPR, TPT1, TRAF3, TRIM16, TRRAP, TSC22D1, TSPAN14, TTC28, UBASH3B, UBE2Z, UBE3D, UBL4A, UGDH, UNC13A, USP24,
USP3, USP32, VASP, VCAN, VCL, VIM, VMP1, VPS13C, VPS53, VPS54, VSIG10, VWA8, WWOX, YWHAE, YWHAQ, YWHAZ, ZBTB20, ZFAND3, ZHX3, ZMPSTE24, ZMYM2, ZNF146, ZNF37A, ZNF644
